Set: Microglia (Type 2) Gene Module From Mouse Brain PMID20616000
Species: Homo sapiens
Database: Enrichr library HDSigDB Human 2021
Study: PMID:20616000
Set type: gene signatures collected for Huntington's disease research
Resource: https://www.hdinhd.org/

Genes (86):
DNAJB5, CCDC117, FRMD6, HTRA1, KLF9, P4HA1, HSP90B2P, DUSP6, ACKR3, CHGB, PDIA6, ERP44, SLC2A1, BDNF, KIAA0930, HSPA1A, ST13P5, STRN, EGR1, ERRFI1, PER2, FASTKD5, ST13P4, UTP4, DNAJB1,
EMC3, ENC1, DUSP1, CCN2, CLCN2, MCL1, ZBTB16, SREBF1, PPP2R5A, HSPH1, HSPA1B, SAP30, MXI1, HSP90B1, CHORDC1, RPN1, SGK1, SNAPC3, LST1, GADD45A, RASD1, EGR2, ZDHHC14, TFAM, XBP1,
SCHIP1, PLTP, DNAJA1, KDM3A, HSPA5, IQCJ-SCHIP1, KLF4, WIZ, CCNG2, RNF19A, NR4A1, NCK1, GJB6, IFRD1, TIPARP, F3, CRELD2, PTGS2, PLPBP, TCTA, CLCN1, EED, RPL7L1, IRS1, NAB2,
BHLHE40, FOS, BCL6, DNAJB11, GDAP2, MANF, KLF10, NFKBIZ, SPRED2, ST13, DIO2
